AB-66-IL06_1uM
Homo sapiens, Harmonizome dataset NIBR DRUG-seq U2OS MoA Box Gene Expression Profiles

Dose=1uM, N-[2-[4-[[[2-[(Hydroxyamino)carbonyl]-4,6-dimethylphenyl](phenylmethyl)amino]sulfonyl]phenoxy]ethyl]-2-benzofurancarboxamide, Angiogenesis Inhibitors;MMP-13 (Collagenase 3) Inhibitors targeting MMP13 (Novartis, 9830392)

Link: https://pubchem.ncbi.nlm.nih.gov/compound/9830392
Set type: drug perturbation
Association: gene-drug perturbation associations by differential expression of gene following drug perturbation
Measurement: gene expression by RNA-seq

Increased expression (10):
SPCS1, NME1, RRP7A, SF3B6, SH2D4B, RPL31, MCM5, CDC20, RBM3, RPLP2
